Gene set: GAMT
Species: Homo sapiens
Database: Harmonizome dataset LINCS L1000 CMAP CRISPR Knockout Consensus Signatures
Description: guanidinoacetate N-methyltransferase. The protein encoded by this gene is a methyltransferase that converts guanidoacetate to creatine, using S-adenosylmethionine as the methyl donor. Defects in this gene have been implicated in neurologic syndromes and muscular hypotonia, probably due to creatine deficiency and accumulation of guanidinoacetate in the brain of affected individuals. Two transcript variants encoding different isoforms have been described for this gene. Pseudogenes of this gene are found on chromosomes 2 and 13. [provided by RefSeq, Feb 2012] (NCBI Entrez Gene Database, 2593)
Link: https://ncbi.nlm.nih.gov/gene/2593
Set type: gene perturbation
Association: gene-gene associations by differential expression of gene A following perturbation of gene B
Measurement: gene expression by L1000 assay

Increased expression (250):
ADI1, FCGBP, TLCD3A, MEN1, PAPSS2, CD55, PCNA, GPRC5A, DOK5, IKBKE, CA12, COL11A1, ASS1, ANKRD10, AKR1B10, TXNDC9, PI3, TMEM45A, MUC4, GAL, S100A7, AMDHD2, IRS2, TSPAN8, SMCO4,
CEMIP, OCRL, C14orf132, GAP43, EFEMP1, LOXL2, SAR1B, POSTN, CTNNAL1, TCTA, GAS1, GPATCH8, TFRC, RGS4, ATP10B, PNMA2, DNAJB9, LOX, PLP1, ALOX5AP, GOLM1, XIC, UGT2B17, COL5A2, DAPK1,
SOX11, TMX4, AHCYL2, OLFML3, NUDT11, L1CAM, TMEM100, CHGB, JAG1, NDN, MUC5B, ME2, ADAM12, ARHGAP12, NID2, TMEM230, C1QTNF3, PSMD10, LIMA1, CDH6, SNHG14, LGALS4, STMN2, MSLN, SLC39A14,
ANOS1, ARL14, MS4A12, GSPT2, VASH2, PDE4B, CH25H, SRP72, SPON1, CD164, GATA6, APOO, GFPT2, ADA, CEACAM7, ITGB2, FAR2, TMEM168, PMP2, SERPINB9, HEPH, FBXO11, IMPA1, ANK2, CLCA1,
TIMM9, SPRR2B, LIPT1, HLTF, NVL, REEP1, SEC23A, BMPR1A, LORICRIN, PTPN13, PCSK1, NAP1L3, ID3, PJA2, FBN1, KRT1, SCD5, CDK14, POLR3G, CLINT1, THBS2, HOXB6, FN1, ECM2, CALD1,
ARL1, ATP5F1C, TARBP1, CLIC5, GPC4, PTGES, VAMP5, MACIR, TTC3, AMPH, BAALC, TMEM39A, GMFB, RFK, TPM4, EVI2A, HIGD1A, EGLN3, CHMP2B, BACH1, SLC2A5, CEACAM5, FGFR1, SERPINB3, HACD1,
NXPE4, CASP7, DYRK4, ST13, TCIM, BDKRB1, CASD1, NAT1, TAF1D, GCH1, OPHN1, GSTA4, HACD3, SLC12A8, C1S, DIPK1A, PRUNE2, UBL3, HOXB7, SRSF6, ADPRM, RGS1, AHI1, AHNAK2, CPEB1,
WNT5A, ITK, COMMD10, MAB21L2, DNAJC12, ST6GAL1, MORC4, GARRE1, DUSP2, MN1, SYNDIG1, PLCE1, KLF4, TRIM22, FASTKD1, DDX11, SKIC8, LYPD1, NR4A2, ENO2, TIA1, DLEU1, CD99, MAN1C1, NREP,
NDUFB5, CHRNA3, HSD11B2, CLCA4, LIF, ABCC4, ACOT9, IKZF1, BPHL, MEG3, LYRM4, RAB9A, IPO5, SCG5, BNC2, BICD1, KDELR3, L1TD1, DST, UCHL1, IER3IP1, FERMT1, RUFY3, LY96, CNPY3,
GCNT3, SRPRB, TOX3, UBE2N, CEACAM6, UST, LRRC15, COPZ2, CA2, TMEM50B, SYNPO, ADORA2B, GPA33, NEFM, CRIPT, ZEB1, FGB, TBC1D8, AUTS2, LCP2, CCL20, TLK2, MST1R, MAT2B, CRNKL1

Decreased expression (248):
TACSTD2, MMP7, IFI6, KRT19, G0S2, NFKBIE, LGALS1, TPBG, LY6E, KRT14, KRT5, CTSZ, EIF5A, KRT23, RB1, PCP4, AZGP1, RNASE1, CD36, PRR7, GUCY1A1, AKR1C3, NIBAN1, C1orf115, CANT1,
BRD2, KRT7, AGRN, APOD, FHL1, BTG1, EPHX1, TXNIP, RPS4Y1, EPCAM, CCDC85B, ST6GALNAC2, H1-0, ADIRF, HS2ST1, TRPS1, CYBA, CBX6, DDAH1, ABCB1, GNG11, GLUL, GABRP, PROM1, OLFM4,
CES1, SLC7A5, PLIN2, GPX3, KRT18, PLAAT3, DACH1, TSPYL5, GPNMB, A2M, PCDH9, ANPEP, MYBL1, VTCN1, MAGEA3, GRN, SMAD7, HSPA1A, AQP1, MAP7, CPM, CAMKK2, BRD4, VWF, CST3,
MCTP1, FEN1, TPSAB1, TGFB1, ACP5, GSTM3, SEC14L1, LDOC1, LSM5, CPA3, CCDC92, G6PD, FOLR1, S100A8, DDR2, PDLIM4, LGALS3, TBX3, PLPP3, SERPINA1, MKNK2, ID1, CCL19, TIMP1, VEGFA,
AKR1C1, GNAS, RAP2A, MT1E, STX3, INPP4B, CHD4, MAOA, PRAME, LTBP2, GPSM2, ALDH1A1, EML3, SYNE1, DLX5, NFIB, GZMB, PUM1, WIF1, NTRK2, IFI27, ERG, S100A11, ZFP36L1, TGFA,
DGKZ, FASN, EIF1AY, APLP2, PPARG, ACTN4, CX3CL1, MT1F, AKR1C2, CLU, MELK, CFD, VASP, NARF, MMP9, SKIC2, CLDN4, INPP5A, NBPF10, BBX, MET, WIPI2, NR2F2, FNDC3B, TPPP3,
IFI44L, COMT, PTP4A3, KYNU, CD163, TBL1X, ACSL1, KRT15, MYLIP, VPS51, TUBG1, ENG, C4BPA, NEAT1, EIF2S3, EIF3B, DRAP1, ACSM3, TPD52L1, RIGI, LAMP5, BCL2L1, PPM1H, RAP1GAP, KRT8,
HMGN3, OAT, PKP4, PTN, AURKAIP1, SLCO4C1, DDOST, CHN2, CPB1, GRIA2, SLC47A1, PLIN1, SPINT2, H2AC8, PPP1R14B, WFS1, GLA, NKX3-1, CAMK2B, CD38, CSRP1, OTUB1, KCNAB1, CLDN3, LGMN,
SMURF2, GARS1, SLC75A1, MNAT1, DYNLL1, SLC25A13, ARAP2, PLPP2, NUDC, LEPROT, RABEP2, ARID1A, TRIM44, VPS37B, ABHD17A, PDPK1, AGAP1, ZBTB16, GALNT3, KCTD14, ELF5, NPC2, KLF5, SPHK1, BCAT2,
ADIPOQ, ALDH8A1, CDKN2C, CLIC1, GGCT, PSMD2, PPIB, MACROD1, CHFR, SLCO1B3, H2BC5, EFHD2, CCR1, ASRGL1, HIRA, LAMP1, COBLL1, NR2F1, TADA3, SLC27A2, CENPBD2P, LMO2, MITF
